# MGS73 Human skel muscle inclusion body myositis v ctl PMID 12391344

Organism: Homo sapiens
Source: Enrichr library SysMyo Muscle Gene Sets
Set type: genes differentially expressed in disease samples or models against controls
Resource: http://sys-myo.rhcloud.com/

Up-regulated or higher (114):
- ACP5 (acid phosphatase 5, tartrate resistant)
- ALOX5 (arachidonate 5-lipoxygenase)
- APOE (apolipoprotein E)
- ARHGAP4 (Rho GTPase activating protein 4)
- ARL4C (ARF like GTPase 4C)
- ARPC1B (actin related protein 2/3 complex subunit 1B)
- ATRN (attractin)
- BAX (BCL2 associated X, apoptosis regulator)
- C1QB (complement C1q B chain)
- CALR (calreticulin)
- CASP1 (caspase 1)
- CCL13 (C-C motif chemokine ligand 13)
- CCL18 (C-C motif chemokine ligand 18)
- CCL19 (C-C motif chemokine ligand 19)
- CCL21 (C-C motif chemokine ligand 21)
- CCL5 (C-C motif chemokine ligand 5)
- CCL8 (C-C motif chemokine ligand 8)
- CD14 (CD14 molecule)
- CD163 (CD163 molecule)
- CD27 (CD27 molecule)
- CD37 (CD37 molecule)
- CD52 (CD52 molecule)
- CD53 (CD53 molecule)
- CD74 (CD74 molecule)
- CHI3L1 (chitinase 3 like 1)
- CHRNA1 (cholinergic receptor nicotinic alpha 1 subunit)
- COL1A1 (collagen type I alpha 1 chain)
- COL6A1 (collagen type VI alpha 1 chain)
- COL6A2 (collagen type VI alpha 2 chain)
- CORO1A (coronin 1A)
- CXCL10 (C-X-C motif chemokine ligand 10)
- CXCL11 (C-X-C motif chemokine ligand 11)
- CXCL9 (C-X-C motif chemokine ligand 9)
- CXCR6 (C-X-C motif chemokine receptor 6)
- CYBB (cytochrome b-245 beta chain)
- DDX17FGL2
- EMP3 (epithelial membrane protein 3 (MAM blood group))
- ERBB3 (erb-b2 receptor tyrosine kinase 3)
- FADS2 (fatty acid desaturase 2)
- FCN1 (ficolin 1)
- FMNL1 (formin like 1)
- FN1 (fibronectin 1)
- FOLR2 (folate receptor beta)
- GCH1 (GTP cyclohydrolase 1)
- GM2A (ganglioside GM2 activator)
- GMFG (glia maturation factor gamma)
- GUSBP11 (GUSB pseudogene 11)
- GZMA (granzyme A)
- GZMK (granzyme K)
- HLA-B (major histocompatibility complex, class I, B)
- HLA-DMA (major histocompatibility complex, class II, DM alpha)
- HLA-DPB1 (major histocompatibility complex, class II, DP beta 1)
- HLA-DQB1 (major histocompatibility complex, class II, DQ beta 1)
- HLA-DRB1 (major histocompatibility complex, class II, DR beta 1)
- HLA-F (major histocompatibility complex, class I, F)
- HLA-GSERPINB1
- HMOX1 (heme oxygenase 1)
- HSPA6 (heat shock protein family A (Hsp70) member 6)
- IFI30 (IFI30 lysosomal thiol reductase)
- IFI35 (interferon induced protein 35)
- IFIT3 (interferon induced protein with tetratricopeptide repeats 3)
- IFNG (interferon gamma)
- IGF2 (insulin like growth factor 2)
- IL10RA (interleukin 10 receptor subunit alpha)
- IRF1 (interferon regulatory factor 1)
- ISG20 (interferon stimulated exonuclease gene 20)
- ITGAM (integrin subunit alpha M)
- ITGB2 (integrin subunit beta 2)
- JCHAIN (joining chain of multimeric IgA and IgM)
- JUNB (JunB proto-oncogene, AP-1 transcription factor subunit)
- LCK (LCK proto-oncogene, Src family tyrosine kinase)
- LCP1 (lymphocyte cytosolic protein 1)
- LGALS2 (galectin 2)
- LST1 (leukocyte specific transcript 1)
- MMP9 (matrix metallopeptidase 9)
- MXRA5 (matrix remodeling associated 5)
- MYBPH (myosin binding protein H)
- MYCL (MYCL proto-oncogene, bHLH transcription factor)
- MYH3 (myosin heavy chain 3)
- MYH8 (myosin heavy chain 8)
- MYO1F (myosin IF)
- NINJ1 (ninjurin 1)
- NR1H3 (nuclear receptor subfamily 1 group H member 3)
- OAS1 (2'-5'-oligoadenylate synthetase 1)
- PFKP (phosphofructokinase, platelet)
- PFN1 (profilin 1)
- PLA2G15 (phospholipase A2 group XV)
- PLA2G2A (phospholipase A2 group IIA)
- PLAAT4 (phospholipase A and acyltransferase 4)
- PLTP (phospholipid transfer protein)
- PSMB8 (proteasome 20S subunit beta 8)
- PSMB9 (proteasome 20S subunit beta 9)
- PTGDS (prostaglandin D2 synthase)
- PTK2B (protein tyrosine kinase 2 beta)
- PTPN22 (protein tyrosine phosphatase non-receptor type 22)
- PTPN7 (protein tyrosine phosphatase non-receptor type 7)
- PTPRC (protein tyrosine phosphatase receptor type C)
- RAC2 (Rac family small GTPase 2)
- RUNX3 (RUNX family transcription factor 3)
- SAA1 (serum amyloid A1)
- SASH3 (SAM and SH3 domain containing 3)
- SEC16A (SEC16 homolog A, endoplasmic reticulum export factor)
- SKAP1 (src kinase associated phosphoprotein 1)
- SPP1 (secreted phosphoprotein 1)
- STAT1 (signal transducer and activator of transcription 1)
- SYK (spleen associated tyrosine kinase)
- TBXAS1 (thromboxane A synthase 1)
- TIMP1 (TIMP metallopeptidase inhibitor 1)
- TMEM259 (transmembrane protein 259)
- TNNT2 (troponin T2, cardiac type)
- TRAF3IP3 (TRAF3 interacting protein 3)
- TYMP (thymidine phosphorylase)
- UBD (ubiquitin like modifier D)
- VCAM1 (vascular cell adhesion molecule 1)

Study: PMID:12391344
